# Kmt2D Knockout Wt Melanoma GSE116852 1

Organism: Mus musculus
Source: Enrichr library RNAseq Automatic GEO Signatures Mouse
Set type: genes differentially expressed between conditions of a GEO RNA-seq study

Up-regulated or higher (250):
Naglu, Pdlim5, Fbln2, Sorbs2, Bhlhe40, Dtx3l, Loxl2, Pdk1, Lima1, Eif2ak4, Mmp2, Lmo7, P4ha2, Gulp1, Gprc5b, Il13ra1, Steap4, Ghr, Gpr176, Parp9, Pygl, Apol9b, Cotl1, Slc8a1, Kctd12,
Idh2, Nynrin, Gas1, Gbp3, Cdkn1b, Amotl2, Mmp13, Ctnnd1, Angpt1, Lgals3bp, Adamts9, Iigp1, Glis3, Col3a1, Mn1, Otulinl, Hes1, Acta2, S1pr1, Porcn, Rnf213, Osmr, Hp, Zfp503, Agrn,
Fam32a, Col6a2, Rbm20, Arhgap29, Cavin1, Rasl11a, Serpine2, Robo1, Cdon, Dkk3, Matn2, Map4k3, Tgm2, Slc2a1, Igf2, Igtp, Dysf, Amigo2, Pcx, Mt2, Rspo2, Lama4, Fat4, Daam2, Tuba1c,
Sparcl1, Isg15, Tln2, Samd9l, Rassf4, Psmb8, Pakap, Maged1, Hif1a, Npr3, Parp12, Dapk1, Kank1, Nek6, Irf7, Col5a2, Klhl13, Ccdc184, Gnai1, Sp140, Irgm2, Dclk1, Mt1, Col6a3, Tapbp,
Tap1, Bnip3, Apol9a, Il6st, Lgi2, Tfap2b, Nid2, Cfh, Adam23, C1s1, Oasl2, Olfml2b, Apoe, Rcn3, F3, Pten, Ugt1a7c, Acvrl1, Slc16a1, Pygb, Tmem123, Socs3, Col11a1, Trim30a, Fbn1,
Bst2, Junb, Tet3, Lox, Irf9, Ier2, Jun, Adamts2, Eno1, Tap2, Btg2, Dio3, Col6a1, Plpp3, Swap70, Bmp4, Ptger3, Cdh11, Nck2, Ddx60, Lbh, Csmd1, Tgtp2, Thbs2, Herc6,
Ube2l6, Mef2c, Prss23, Ncam1, Maged2, Fstl1, Il1r1, Zfp36, Usp18, Ppp1r15b, Postn, Gbp2, Tnik, Slc24a3, Egfr, Nhs, Aldh1l1, Ifih1, Ifi44, Myl9, Marcks, Bicc1, Rtp4, C1ra, Chrdl1,
Fosb, Sulf2, Rbp1, Lifr, Gpm6b, Prelp, Scara5, Gdf10, Cdc42ep3, Scarb1, Tbx18, Hk2, Six1, Ppp3ca, Osr1, Stat2, Cp, Sned1, Adamts5, Adamts1, C4b, Cyp4v3, Edil3, Ncapd2, Gbp7, Cadm4,
Ehd3, Mgp, Dusp11, Svep1, Adra1d, Gbp6, Tnfrsf11b, Plxdc2, Col1a2, H2-Q4, Nfil3, Slc16a3, Ifit1, Ccn5, Tax1bp1, Lpl, Trib1, Ptx3, Man2b1, Gstm1, Hmgn3, Hibadh, Scara3, Gcnt4, Cxcl12,
Stat1, Egr2, Sdc4, Enpp2, Sfrp1, Errfi1, Tnfaip3, Fos, Gys1, Ifi211, Adamts4, Pde5a, Pde3a, Plekhf1, Limch1, Ifit3, Rab3il1, Fat1, Fgfrl1, Pfkfb3, Gxylt2, Anxa4, Rpl3, Il13ra2

Down-regulated or lower (250):
Clptm1l, Htra1, Skic3, Rpl3-ps1, Eps8l2, Nes, Tfpi, Lrrk2, Zfand2a, Slc7a11, Tmem176b, Igsf10, Myh10, Aldh1a1, Tafa5, Abhd17c, Spry4, Jam2, Rars1, Aldh3a1, Kcnab2, Lrrc8d, Cflar, Mfap5, Nefm,
Nopchap1, Trem2, Mmd, Prkar1b, Ramp3, Hspa9, Ccl7, Scarf2, Serpinb6a, Nabp1, Ivns1abp, Dnaaf9, Hmga2, Nsg1, Mmp19, Fgf10, Prl2c3, Heph, Serpina3n, Dcbld2, Kcnk10, Nqo2, Gm13230, Mapk13, Dpysl3,
Epb41l4a, Nras, Far1, Emilin2, Nkd2, Fam13b, Hars1, Plk3, Nsun2, Prmt2, S100a8, Vsir, Gsto1, Serpina3i, Timp2, Cpe, Cfap69, Glrx, Twist2, Mcub, Hspa4l, Lpar1, Tmem167, Tnfrsf23, Atp1b1,
Grem2, Shc2, Sema3a, Sema5a, Impact, Fes, Stc1, Dock5, Itpripl2, Sema3c, Itgb7, Sncg, Syt7, Odc1, Glul, Mfap3l, Coro1c, Il18rap, Ero1a, Gm14137, Tcf12, Me1, Fxyd5, Kmt5a, Epha2, Serpinb2,
Gja1, Ptgs2, Tmed5, Spon1, Ulbp1, Fgd3, Slc38a6, Mtmr10, Sema3f, Cndp2, Dlat, Nr4a2, Pamr1, Slpi, Vcan, Bicd2, Inhbb, Por, Timp3, Idi1, Serpinb6b, Brinp3, Sc5d, Col7a1, Gclc,
Cdsn, Uty, Masp1, Ern1, Rexo2, Mfsd6, Tspan11, Il11, Iars1, Tmem119, Itgbl1, Abcb1a, Cd47, Trak2, Adamts7, Uchl1, Ass1, Prkx, Gng2, Alcam, Pla2g7, Nars1, Cadm1, Prl2c2, Ldah,
Serpinb9b, Cgnl1, Gsdmd, Creg1, Ehf, BC031181, Pvr, Net1, Ddah1, Mcm4, Atp1b3, Acot7, Pdpn, B230219D22Rik, Tmem144, Slc11a1, Zfp52, Sat1, Ctsk, Cd151, Naa50, Abca7, Gda, Gbe1, Acp3,
Maff, Filip1l, Pla1a, Gsta3, Atp6v1a, Cct8, Ccbe1, Ptgs1, Ddx3y, Fndc3a, Evi2a, Tm4sf1, Nrcam, Adamtsl3, Noct, Akr1c14, Dio2, Cd34, Tbc1d2b, Antxr2, Emp2, Slc22a23, IL1F9, Cacna1g, Hsph1,
Itga6, Pcolce, Crip2, Nfatc1, Ptprn, Wfs1, Sgpp1, Dhrs1, Crabp1, Gm7993, Dusp4, Exoc3, F11r, Arhgap44, Chi3l1, Slc24a5, Entpd5, Abcg1, Ldlr, Il33, Plin2, Adcy7, Ttc9, Ugdh, Siglecg,
Mapk6, Rassf3, Uhmk1, Ptger2, Pde3b, Ermp1, Col8a1, Ccnd1, Fam110c, Serpinb9e, Pik3r1, Rbpj-ps3, Unc5b, Trf, Gask1b, Csf2rb, Slit2, Tmem176a, Gm8113, Bcat1, Anxa3, Gm15459, Nbeal1, Pcdhgb6

Study: GSE116852
